Set: NR1I2 KO MOUSE GSE23780 CREEDSID GENE 2165
Species: Mus musculus
Database: Enrichr library TF Perturbations Followed by Expression
Study: GSE23780
Set type: genes differentially expressed after knockdown, knockout, mutation or overexpression of the named gene
Resource: http://www.ncbi.nlm.nih.gov/geo/

Up-regulated or higher (159):
Cib3, Lcn9, Aldh1a3, Tbx21, Nr4a3, Crisp2, Agtr1a, Gpc5, Htr4, Itga6, Urb1, Atp6v1b1, Scaf1, Fbxo21, Ackr3, Cd276, Il3, Ppp1r3g, Krt15, Grp, CKMT1A, Il27ra, Mroh2a, Klhl6, Tnnt1,
Tent5c, Ubqlnl, Ptpn18, Rassf10, Tmem252, Srgap1, Il13, Ace, Cox11, Micall2, Cxcr2, Krt33a, Cabp1, Myom1, Lyzl4, Scml2, Nccrp1, Lrfn5, Sh2d1a, Caskin1, Psph, Creb3l1, Dnajc5g, Gnpda1, Plch2,
Gabrr1, Inpp5b, Ankrd23, Nos2, Nalf1, Hoxb9, Tmem121, Tmem198, Acan, Fbxo41, Fez1, Prtn3, Lst1, Gadd45g, Usp2, Tfec, Zdhhc12, Rab42, Kcna5, Mbd3l2, Zan, Smco1, Lrrc4b, Loxl4, B4galt2,
Napsa, Tnni3, Hoxc13, Apob, Krtap17-1, Zfp36l2, Ckap5, Ap3b2, Myo18b, Wnt7b, Bcl6, Bmal2, Mfap4, Trim6, Gjb4, A4galt, Abo, Ypel4, Rasl10b, Tuba8, Lipf, Sgsm3, Ghrl, Jazf1, Atoh8,
Nxph4, Elf5, Fmr1nb, Pdyn, Snap91, Dgki, S1pr5, Ptgdr2, Igkc, Zdhhc19, Galnt14, Derl3, Svop, Cyp17a1, Slc35d3, Dqx1, Mmp9, Gsx1, Cyp19a1, Ccl5, Sv2c, Fbrs, Fbxo43, Kcnn3, Fbxo2,
Nlgn3, Ddx25, Nudt17, Amn, L3mbtl3, Zdhhc23, Kcnj5, Mmp11, Tekt5, Gprin2, Pcdhac1, Epha4, Spem1, Pde6b, Hoxb5, Tmem81, Fgf18, Hoxb13, Kcnc4, Gjb3, Elovl4, Mtnr1a, Ripply2, Wnt10b, Msantd1,
H1f9, ADAM3A, Spink2, Fam110a, Epx, Pou1f1, Kcnh5, Sh2d4b, Tex38

Down-regulated or lower (171):
Abra Acsf3 Adgrv1 Alox12b Amtn Ankrd13d Ankrd55 Ankrd7 Ano3 Ano4 Apba2 Apol6 Armc12 Asb18 Asb9 B3gnt4 Bud13 Cav3 Cby2 Ccdc112 Ccdc18 Cd33 Cdkn1a Cdrt4 Cdx1
Cep78 Cfap184 Cfd Chodl Chrm1 Chrm4 Chrna2 Cic Cited1 Clcn1 Cldn23 Clic3 Clxn Cnga1 Cnn1 Ctrl Cylc2 Cyp27b1 Dbx2 Dclre1c Defa5 Dhrs7c Dkk2 Dmbt1 Dmbx1
Dok5 Dram1 Ecel1 Enkur Esr2 Fam217a Fbln7 Fgf2 Frem1 Gabrb1 Gapdhs Gbx1 Gcnt3 Gfap Gja5 Glipr1l1 Gp2 Gpr179 Gtf2a1l Guca2a Gucy1a2 H1f8 H2AFB1 Hid1 Hoxd4
Hspa1l Igsf6 Impg1 Inpp5j Ip6k3 Kazald1 Kcnh8 Kif26a Kif2b KIF4A Klhl35 Krtap26-1 Lca5l Lonrf1 Lpar2 Lrcol1 Lrfn2 Lyzl1 Mamdc4 Map4k1 Marco Matn4 Mcemp1 Moxd1 Mri1
Mrpl41 Ms4a10 Neat1 Nherf4 Nkpd1 Nkx6-2 Nkx6-3 Npb Onecut3 Orai2 Osbpl10 Otx1 Oxtr Pcdh20 Pcdhb4 Pcdhb5 Pdlim4 Pdzrn4 Pfn3 Pgbd5 Piwil1 Pla2g5 Pld6 Pls1 Pnldc1
Pou2f3 Prmt8 Prr18 Prr32 Prss42 Rab30 Rad9b Rasgrf2 Rnd2 Rps16 Rpusd4 Saa2 Samd10 Scara5 Sec14l1 Sit1 Slc18a2 Slc25a14 Slc28a3 Slc6a16 Slc6a5 Spam1 Spmap2 Srm Syt5
Tanc1 Tas1r2 Tbc1d10c Tbc1d2 Tcf23 Tdrd1 Tex101 Tfap2e Tmem18 Tmem98 Tmod1 Tmsb15a Tnmd Tppp3 Trim67 Ubqln3 Upk1a Vgf Wdr64 Whr1 Wnt1
